# WY-14-054

Organism: Homo sapiens
Source: Enrichr library LINCS L1000 Chem Pert Consensus Sigs
Set type: genes differentially expressed after treatment with a drug or compound
Resource: https://maayanlab.cloud/sigcom-lincs/#/Download

Up-regulated or higher (247):
MDK, CTSZ, ZNF721, PAPSS1, BCL2A1, SMAD7, TAGLN, EXOSC4, DNTT, SDC2, NIP7, SH3YL1, SLC35D1, CSRP2, NFKB2, AREG, GLIPR1, USP7, HOXC10, ABCC5, RBP1, MPO, PCNA, SYNE1, OGDHL,
UBE2G2, KTN1, SRD5A1, SIK1, PGD, TRAF3IP2, GRB14, SFRP4, IFI44L, ZNF586, FABP7, SLC2A5, ENC1, CDS1, HLA-DQA1, BGN, SRSF5, ANO1, ITGB2, COXFA4L2, GATA3, ATP8B1, CAMP, YME1L1, GALNT12,
KMO, TGFB1, CA12, ID3, TMEM243, RABEP2, NPR3, MSRB2, CYP27B1, ATP8A1, ELANE, ITM2A, PDGFC, CASP6, ADO, PFKL, MMP9, CD52, GSTP1, WWC2, OLR1, WIF1, PLEKHA1, ZNF611, AUTS2,
PRDX2, IDH2, MYO6, PFKFB3, NUDT9, VOPP1, SPARC, PEG3, THBS2, CHI3L1, DPYSL3, ARHGDIB, IFI16, MEF2C, CD34, SLC2A3, SIRAL2, NR3C1, CCNB2, NPIPB3, BLNK, CRYBG1, PFKP, PPP1R13B, GAL,
ZNF160, HNRNPR, MFAP3L, CRISP3, DRAM1, FOLR1, OAT, ESRRG, ACADM, S100A7, IL2RG, MACF1, NREP, NDRG1, PRODH, AFP, CIAO3, NEFM, FBN2, NCF2, PLAUR, TBC1D1, HOPX, SRGN, ADM,
PVALB, HLA-DPB1, SULF1, CALR, CNOT4, MGP, RUFY3, DACT1, DACH1, NAGK, SIRT3, ATP5IF1, HAUS2, DGKZ, SORL1, TRH, IFI44, LRP2, CLEC11A, SLC5A6, RCAN1, SLTM, GINS2, ERG, THBS4,
TNC, ANXA6, FBP1, NBEAL2, RAB25, AP2M1, CDK18, L1TD1, FGF1, LSM5, CHD9, SH3BGRL, STK10, SPINK2, CD44, GOLIM4, GALNT11, RAB11A, CADM1, TCF4, GLTP, HBEGF, S100A8, ACTC1, HMGN1,
EGR2, EIF2S3, RBM34, ABLIM1, RFTN1, MREG, NDNF, NTRK2, HMGB2, EDNRA, IKBKE, CCN2, PCLAF, LTA4H, NME4, CRABP2, LOX, LAP3, NRIP3, TSPAN5, NANOG, DUSP1, HOXC6, DLD, AZU1,
PRKCB, GRK2, LIN28A, RGS1, ACAA2, TMEM45A, LTF, COL1A2, TRAPPC10, VEGFA, HSDL2, BHLHE41, CACNA2D2, AK1, PLIN3, ACTA2, NRN1, DLK1, INHBA, ESR1, SEMA3C, JMJD6, PRR11, ADAT1, NOX4,
ZDHHC6, IL27RA, ANP32B, TNFAIP3, CCN1, MYL6B, LIMCH1, YIPF5, SLC7A7, TMEM87A, TTC3, RGCC, CYBA, ALOX5AP, ALDH2, MFAP2, MAP7, PODXL, MYB, TENM3, ADD3, CST7

Down-regulated or lower (247):
ABCC3, ABCC4, ABHD3, ADGRG6, ADH1B, ADIRF, ADRA2A, AGR2, AHCY, AHNAK2, AHR, AKR1C3, AOX1, APOD, AQP1, AQP3, ARHGAP29, ARNT2, ASCL1, ASS1, ATP2A3, BANK1, BCHE, BCL2L1, BIK,
C1R, C1S, C2, C3, CASP8, CAST, CCDC86, CCL13, CCL19, CCN3, CCNB1, CCNG2, CD302, CD9, CDC25B, CEBPB, CFB, CFH, CHAC1, CHN2, CHRDL1, CKB, CLEC3B, COL15A1, COQ8A,
CP, CPVL, CST3, CXCL13, CXCL9, CYP3A5, DAAM2, DEPP1, DNAAF5, DNAJA3, DNAJC12, DNAJC6, DNM1L, E2F2, EAF2, EDNRB, ELF3, ENPP2, ENTPD1, ENTPD6, EPHX1, EPS8, F13A1, FADS1, FAXDC2,
FCER1A, FCGBP, FCGR2A, FKBP1B, FMO3, FOLR2, FOXA1, FUCA1, FXYD3, GC, GDF15, GLUD1, GLUD2, GMDS, GMPR, GNAZ, GPD1L, GPR143, GRB7, GUCY1A1, GULP1, HHEX, HMG20B, HMGCS1, HOXB2,
HPGD, HPSE, HSD17B2, HSPA1A, HSPA6, IDE, IFI27, IL17RB, IL1R1, IL1RAP, IMP4, INHBB, IRS2, ITIH3, ITIH5, KCTD14, KLF4, KLF5, KLK5, KRT7, KRT81, LAMC1, LAPTM4B, LEF1, LEPROT,
LMCD1, LMO3, LMOD1, LPAR6, LPIN1, LRP4, LXN, LYVE1, MAFB, MAGEA3, MAGEA6, MAMLD1, MAOA, MLANA, MLPH, MME, MS4A6A, MT1E, MT1F, MT1G, MT1H, MT1HL1, MT1M, MT1X, MT2A,
MUC16, MXI1, MYLK, NFIB, NID1, NME7, NNMT, NPY1R, NR2F2, NSFL1C, NXN, OLFML2A, ORC4, OSR2, P2RY14, PCP4, PDK4, PF4, PIGF, PIR, PLA2G2A, PLAT, PLPP1, PMP22, PON1,
PON2, PPIF, PPL, PPM1A, PRUNE2, PSCA, PSMA5, PSMB4, PSMB9, PTGER4, PUF60, PYGB, RAB32, RAP2A, RIPOR2, RLN2, RMND5A, RNASE1, RNF103, RNF144A, RPA3, RPIA, RPS6KA3, RTN1, S100P,
SCML1, SCUBE2, SDCBP, SECTM1, SELENOP, SERPINB5, SERPINF1, SGCE, SGPL1, SINHCAF, SLC12A2, SLC24A3, SLC27A2, SLC38A2, SORD, SPARCL1, SPINK1, SPINK4, SPON2, SPRY1, SRPX, SST, ST6GALNAC2, STIMATE, SYBU,
TBXA2R, TENT5A, TFF3, TFPI, TGFBI, TGFBR3, TIAM1, TJP2, TM4SF4, TNFSF10, TRIB2, TSC22D1, TSPAN4, TUBB2A, TXLNA, TXNDC9, TYRP1, USP9X, VANGL1, ZCCHC24, ZFR, ZNF24
